Organism: Mus musculus
Source: Enrichr library RNAseq Automatic GEO Signatures Mouse
Set type: genes differentially expressed between conditions of a GEO RNA-seq study

Up-regulated or higher (250):
AC149090.1, Cd63, Ggta1, Pycard, Klhdc8b, Lrig1, Nek6, Lilrb4a, Trem2, Axl, Cd83, Tbxas1, Cst7, Itgb2, Oasl2, Cd37, Slc16a3, Csf1, Cyba, Nefh, Apbb1ip, C5ar2, Dmkn, Tmem176b, Renbp,
Alox5, Dtl, RP24-77E13.10, Sh3bp2, Ptpre, Gramd1a, GM20678, Ctsd, Nptxr, Slc37a2, Rasgrp3, Gfra4, Zfp112, Plekha3, Hexb, Timp2, Zfp772, Hcst, Naglu, Trim3, Cd180, Apoe, Grn, Gpatch1, Zfp780b,
Man2b2, Zfp109, Serpina3n, Hexa, Gde1, Tspo, C3ar1, Gusb, Mif-ps, Capns1, Rtp4, Ak5, Hcls1, Plppr2, Ifit1, Irf8, Aldh3b2, Czib, Cybb, Ugt1a7c, Gsap, Uchl1, Capn11, Tcirg1, Tapbpl,
Mlxipl, Slc75a1, AI607873, Cd14, Cdk18, Tnfrsf1a, Arl8a, BC028528, Tyrobp, Ppp5c, Fcgr1, Slamf9, Gabra2, Phf11d, Alkbh6, Wdfy1, Mapk3, Asb10, Fasn, Tent5c, Ncf2, Trpm1, Arpc1b, Myo1f, Ifngr2,
Hcar2, Cep89, Ccl4, Nudt19, Gpnmb, Pros1, Efemp2, Lat2, Cd9, Cd48, Ctsa, Cd72, Ifit3, Ptpn6, Ccl6, C4b, Ly86, Sbsn, Ercc2, Nnt, Fxyd1, Eme2, Rab7b, Nos1, Cd68,
Inafm1, Jpt1, Clec7a, Slc14a1, Shisa4, Cdc25a, Pnma8c, Fkbp1b, Hpgd, Cd300lb, Mrps12, Celsr2, Fcgr2b, Ptprc, Capg, Cux2, Irf7, A2m, Pacs1, Parp9, Grin3a, Ube2m, Gpr183, Cd52, Fes,
Wfs1, Arhgdig, Npc2, Pdk1, Ptprf, Creg1, Plau, Arf5, Pglyrp1, Prkn, Igf1, Klhl6, Rab4a, Emilin1, Rnaset2b, Snf8, Aspg, Ppfia4, Tgfbr2, Lair1, Gng8, Il4i1, Rgs11, Ifit3b, Plxdc2,
Ctsz, Itgax, Pdcd1, Scyl1, Sema4g, Usp18, Jun, Tmsb10, St14, Slc15a3, R3hdm4, Baiap2l2, Hk2, Pald1, Gvin4, Rasa4, Ccl3, Gpr34, Slc7a10, Gm28438, Dab2, Prr36, Sprn, Dmwd, Cela1,
C5ar1, Srpk3, H2-T7, Cyth2, Fbxo46, Mcm6, Ctse, Tapbp, Plek, Tmem176a, Adcy7, Dok1, Dll4, Lsp1, Cd84, Cnksr2, Plekhg2, Cd200r4, Gm7334, Tubb2b, Zfp235, Slc11a1, Dnase2a, Lpl, Tec,
Rasl10a, Abi3, Gbp3, Lgals3bp, Lgals4, Ctsc, Cgref1, Parvg, Ca8, Ech1, Syt3, Mamdc2, Naprt, Esr1, Pisd-ps1, Hrh3, Ubxn11, Ebf3, Milr1, Gfap, Cyth4, Samsn1, Cd44, Zfp526, Psmd8

Down-regulated or lower (250):
Paqr5, Med20, Slc2a13, Vmn2r29, Crem, Ramac, Pcp4, Atg5, Cdc37l1, Nat8f4, Nat8f5, Calm2, Tmem126b, Tceal8, Pmaip1, Entpd4b, Sgce, Nlrp6, Camk1g, Scn10a, Msantd4, Xdh, Myl4, Crybb1, Trappc6a,
Gpi-ps, Ncald, Zfp946, Yars1, Dclre1b, Plin4, Tmem14a, Smco3, Dapk2, Rnf6, Herpud1, Snrpd1, Bcat1, Tnfaip6, Slc7a3, Cars1, Adipor2, Ly6c1, Ccnc, Sgk1, Cdkn1a, Mat2a, Entpd4, Mtus2, Nsrp1,
Zfp84, Nars1, Mrpl50, Iqgap2, Hnrnph2, Zfp128, Ada, Cdc5l, Zfp94, Clvs2, Impa1, Sult1a1, Hmgcl, Alox12b, Zranb2, Rcan2, Acad11, Fkrp, Mal, Spsb1, Ntm, Pygm, Zfp74, Fhip1a, Chac2,
Brcc3, Atxn1, Hspa2, Mthfd2, Bex4, Ankrd29, Kcnt2, Ift27, B3galt5, Gm3696, Lrmda, Arrdc3, Tinagl1, Cryzl1, Gpm6b, Ly6a, Exoc3l2, Kyat1, 9330159F19Rik, Bnip3, Hif3a, Pus3, Epm2aip1, Serpinb8, Oard1,
Scrn3, Aass, Rpl7l1, Pdcd10, Tspyl4, Eny2, Mfsd2a, Nap1l2, Bbs12, Ccdc32, Fas, Gmfg, Etnppl, Trappc2, Upk1a, Mfge8, Slc2a1, Rasip1, Zfp945, Sae1, Akt2-ps, Ptcd1, Btrc, Dusp14, Srpk2,
Ldhb, Ccdc181, Zbtb8a, Saal1, Lrrc8a, Rtn4, Cacnb4, Gm15442, Cox10, Asb11, Actr6, Crot, Klhdc4, Fam133b, Hspa8, Stip1, Chac1, Spred3, Arhgef3, Rbm18, Btbd10, Ecscr, Gstm5, Zbtb16, Ilf2,
Gm9830, Tekt4, Hspa1l, Gjb6, Leprot, Neu2, Lims2, C1galt1c1, Mospd1, Adar, Zfp14, Sgf29, Sars1, Psmd9, Ube2f, Mob2, Klf9, Xlr3b, Kazald1, Sbds, Gm16867, Tmem204, Mdfic2, 4921524J17Rik, Gpr22,
B230217C12Rik, Psmc1, Cryab, Gabrr2, Septin7, Arid5b, Ppp1r16b, Hsd17b12, Tmem167b, Extl2, Cbs, Hsd11b1, Tsc22d3, Crcp, Cd82, Nde1, Kirrel2, Zfp189, Sesn1, Zfp264, Lrrc58, Mtmr2, Mrpl42, Tceal1, Map1lc3b,
Cort, Clk3, Cpm, Fkbp5, Eva1a, Carhsp1, Hat1, Klf13, Mfn2, Tspan2, Zfp939, Crebrf, Ssb, Atf4, Pdzd2, Fam107a, Bex1, Glul, Zfp24, Psph, Smim3, Nsmce2, Irgc, Eloc, Blvrb,
Adgrg1, Dpm1, Pdp1, Klhdc7a, Srsf7, Tmprss6, Ttc1, Asns, Rbfox1, Rasd1, Itgad, Krt222, Chd9, Sema3g, Atp2b1, Mcts1, Uri1, Leo1, Slc25a19, Polr3e, Acot13, Psat1, Zfp760, Olfml2b, Cldn10

Gene list: 6-Month Old Appps1 Apoe GSE109906 1
Study: GSE109906
